PYCR2
Homo sapiens, CM4AI KOLF21J CRISPRi Gene Perturbation Atlas, Harmonizome

Up-regulated genes (302):
CAPSL WNT9B SLA PSAPL1 CCNI2 CNIH3 NME5 PDF GRHL3 KLK15 CCDC124 TMEM100 OCM FNDC8 CIB3 EVPLL ZNF792 MLN CTCFL WNT5B RANBP1 C10orf90 HYKK ARSF ITGB3
CCDC34 PSMB5 ITPRID1 ZC3H11A BRAP DPY19L4 ZC3HC1 NRG2 ZNF705D GLIPR1 SLC5A1 BBLN PABPC1L2A FBL GRAPL TAF7L H1-1 PARP10 ATOSA TMEM141 ARRB2 DDT OR2AT4 AGAP2 ZNF467
ODAD1 TBX20 EDDM3A PLAGL2 C1orf162 KCNK7 SBK3 EIF2S3B OR7C1 DHH PAX2 SLC46A3 NACA2 PDCD6 GPR75 TNFSF9 PCDHA8 MCHR2 DSG1 LSM5 PFN1 MDK RASGRP3 GDPD4 NDUFC1
TSPAN18 ANGPTL6 TWIST1 EXOC3L4 SSC5D LRRC46 PCDHGA7 KRT10 BBIP1 DZIP1 TEKT2 TMPRSS11F DBX2 FAM240C ACTG1 PPIL6 CLDN9 EFCAB8 SHF SIM1 FBXL22 ISL1 GTF3A CCDC27 SNTG1
GINS4 C20orf204 TMEM81 ZNF687 MAS1 GSC AQP6 LRRC3 CWC22 KY PYHIN1 PGBDF TCIM CSNK2A3 SMN1 GPR149 PTPN20 GALR2 ATP5PD HES5 PFN4 TMEM178A MRC1 PDIA6 SYNCRIP
UPK3BL2 PI4K2A ENTPD3 PTP4A1 TEX48 CIMIP6 MAP3K7CL ZZEF1 BRK1 OXER1 GNGT2 PCDHGA11 TPT1 OXT LRRK2 ZBTB16 RPS18 LYG2 MYL7 FCGR2A MYLK2 NPR3 KLHL10 PSD2 GSTM5
UGT1A8 TMEM268 ITLN2 CARD6 CALCA MTNR1B TEX19 TERF1 SHE FANCG UQCRH PBOV1 IQGAP1 WLS SLC25A41 TMEM191B EXTL1 CXorf65 YBX1 C17orf113 ITPKA MPIG6B CCN3 C1QBP KCNA7
MPL ACTL8 TMEM139 RNF151 EIF2AK4 IL37 ILF2 ECM1 SIM2 DDN LDLRAD4 SLC26A9 UMODL1 ABLIM3 MRPS11 VNN1 NWD1 HES2 PPA1 DCTN2 RPL32 PSG1 CBLIF RNF39 AIRIM
TACO1 LRRC36 LAMTOR5 PDCD1LG2 STMND1 GPR17 ERMN STARD8 GNRH2 FSCN3 PRRX1 MSRB1 LGALS4 COL15A1 BTG4 IFITM5 GPR55 GFPT2 CCDC13 TNFSF8 ZC3H12D TOMM7 CISH PHOSPHO1 PATE2
TBX3 AQP7 CERKL ATP6V1G1 IP6K3 GCLM GAD2 REXO5 SPINK4 RPLP1 TMPRSS15 DNASE1L3 GDPD3 FAM186A ZACN CIMAP1D MSC TUBB8 MYORG SH2D6 ASNSD1 TRMT5 NT5C1B SPDYE6 DEFB135
ZNF649 TMT1B JUNB NUDT4B FAM90A1 PRG2 BTNL3 ZNG1A GPR150 PHOX2A FAM229A BACC1 BATF3 CFL1 SERPINB2 SRPK1 PTPRC MUC5AC PGLS PAX9 PPP1R1A SF3B4 IL5 TMEM132D CSF2RB
CATSPER3 LRRC25 CCDC83 MYD88 PLAAT2 ZNF415 PCDHB6 ADTRP TMIGD2 F2RL2 RANBP10 TNFRSF13B NPIPB8 MAN2A2 ZNF738 DBH PITX2 TLR6 PPDPFL TPSB2 GSTA1 CIAO2B KCNE1 PPP1R3G RPL27A
DOK7 SPATA31A6
